Organism: Homo sapiens
Source: Enrichr library LINCS L1000 Chem Pert
Set type: genes differentially expressed after treatment with a drug or compound
Resource: https://clue.io/

Up-regulated or higher (60):
- ACOT7 (acyl-CoA thioesterase 7)
- ACTA1 (actin alpha 1, skeletal muscle)
- AGR2 (anterior gradient 2, protein disulphide isomerase family member)
- ALCAM (activated leukocyte cell adhesion molecule)
- ANXA10 (annexin A10)
- CARMIL1 (capping protein regulator and myosin 1 linker 1)
- CDH1 (cadherin 1)
- CDS1 (CDP-diacylglycerol synthase 1)
- CILP (cartilage intermediate layer protein)
- COL4A5 (collagen type IV alpha 5 chain)
- CXCL13 (C-X-C motif chemokine ligand 13)
- CYB5A (cytochrome b5 type A)
- ERMP1 (endoplasmic reticulum metallopeptidase 1)
- ESRP1 (epithelial splicing regulatory protein 1)
- FLRT3 (fibronectin leucine rich transmembrane protein 3)
- GALNT12 (polypeptide N-acetylgalactosaminyltransferase 12)
- GALNT2 (polypeptide N-acetylgalactosaminyltransferase 2)
- GALNT3 (polypeptide N-acetylgalactosaminyltransferase 3)
- GM2A (ganglioside GM2 activator)
- GNB5 (G protein subunit beta 5)
- GPX3 (glutathione peroxidase 3)
- GRB14 (growth factor receptor bound protein 14)
- GULP1 (GULP PTB domain containing engulfment adaptor 1)
- HACD1 (3-hydroxyacyl-CoA dehydratase 1)
- HOOK2 (hook microtubule tethering protein 2)
- IGKC (immunoglobulin kappa constant)
- INPP5F (inositol polyphosphate-5-phosphatase F)
- IRS1 (insulin receptor substrate 1)
- LAMP3 (lysosome associated membrane protein 3)
- LTA4H (leukotriene A4 hydrolase)
- MAOA (monoamine oxidase A)
- MEF2C (myocyte enhancer factor 2C)
- MMP9 (matrix metallopeptidase 9)
- MUC5B (mucin 5B, oligomeric mucus/gel-forming)
- MYO1B (myosin IB)
- NEFH (neurofilament heavy chain)
- NMU (neuromedin U)
- NOTCH3 (notch receptor 3)
- PAPSS1 (3'-phosphoadenosine 5'-phosphosulfate synthase 1)
- PKIA (cAMP-dependent protein kinase inhibitor alpha)
- PLS1 (plastin 1)
- PTPN13 (protein tyrosine phosphatase non-receptor type 13)
- RAB38 (RAB38, member RAS oncogene family)
- S100A14 (S100 calcium binding protein A14)
- S100A2 (S100 calcium binding protein A2)
- SCNN1A (sodium channel epithelial 1 subunit alpha)
- SEL1L3 (SEL1L family member 3)
- SEPTIN9 (septin 9)
- SFTPB (surfactant protein B)
- SIDT2 (SID1 transmembrane family member 2)
- SLC1A1 (solute carrier family 1 member 1)
- SLC39A6 (solute carrier family 39 member 6)
- SMARCA1 (SNF2 related chromatin remodeling ATPase 1)
- SNHG14 (small nucleolar RNA host gene 14)
- SORD (sorbitol dehydrogenase)
- SPINT2 (serine peptidase inhibitor, Kunitz type 2)
- TBX2 (T-box transcription factor 2)
- TIMP3 (TIMP metallopeptidase inhibitor 3)
- TNNC1 (troponin C1, slow skeletal and cardiac type)
- TSPAN13 (tetraspanin 13)

Down-regulated or lower (105):
EMX2, RHOB, CDC25A, SCN3A, SOX9, MCL1, SMAD1, CBR3, RBM7, HILPDA, DDIT4, CITED2, SCGB2A1, BAMBI, DUSP6, KDM3A, KLF2, HMOX1, HOXA10, KLF6, PLK2, GADD45B, PELI1, PEG10, EDN3,
PHLDA1, NFKBIA, ADM, PCNA, ARID5B, CXCL14, GATA2, CCN1, FOSL1, KLF4, RND3, VEGFA, DLC1, LOC100505650, DLX2, FOXO1, POLR1C, MYC, FASTKD5, PTPRO, USP6NL, HERPUD1, TOB1, ZFP36L1, RFTN1,
TGIF1, ATF3, SGK1, IER5, SERPINB2, MAT2A, SAP30, NXT1, JUN, SRGN, MAFB, VEZF1, JMJD6, ARL4C, MRPL15, MAFF, FGFR2, DNAJB1, ID1, WNT5A, SCGB1D2, MSX1, NET1, CCNE2, TLR4,
NGDN, SPRED2, PTX3, RRS1, TSC22D2, CEBPB, GADD45A, EIF5, SGCE, NOP56, PTRH2, KLHL9, CXCL12, SLC38A2, TNFRSF11B, HSPA6, ID2, BTG1, CALML5, CDKN1B, IER3, THBS1, EDN1, TIPARP, LDLR,
WEE1, PLIN2, SPRY2, ZNF217, GDF15

Gene list: LJP006 HS578T 3H-alvocidib-1.11
